Gene list: LJP005 MCF10A 3H-GSK-690693-10
Species: Homo sapiens
Database: Enrichr library LINCS L1000 Chem Pert
Set type: genes differentially expressed after treatment with a drug or compound
Resource: https://clue.io/

Up-regulated or higher (28):
- AMFR (autocrine motility factor receptor)
- ARID4B (AT-rich interaction domain 4B)
- CFD (complement factor D)
- CGA (glycoprotein hormones, alpha polypeptide)
- CHIC2 (cysteine rich hydrophobic domain 2)
- CRIM1 (cysteine rich transmembrane BMP regulator 1)
- DHRS2 (dehydrogenase/reductase 2)
- EGFR (epidermal growth factor receptor)
- FBXO11 (F-box protein 11)
- GUSBP11 (GUSB pseudogene 11)
- H2BC8 (H2B clustered histone 8)
- IGHM (immunoglobulin heavy constant mu)
- IGKV1-5 (immunoglobulin kappa variable 1-5)
- IGKV4-1 (immunoglobulin kappa variable 4-1)
- IL6ST (interleukin 6 cytokine family signal transducer)
- MKRN1 (makorin ring finger protein 1)
- NAT1 (N-acetyltransferase 1)
- NEU1 (neuraminidase 1)
- NR2F2 (nuclear receptor subfamily 2 group F member 2)
- PEG10 (paternally expressed 10)
- POU2AF1 (POU class 2 homeobox associating factor 1)
- RAB11FIP1 (RAB11 family interacting protein 1)
- S100A10 (S100 calcium binding protein A10)
- SCGB2A2 (secretoglobin family 2A member 2)
- SERPING1 (serpin family G member 1)
- TNFSF10 (TNF superfamily member 10)
- VAV3 (vav guanine nucleotide exchange factor 3)
- WASF1 (WASP family member 1)

Down-regulated or lower (40):
- ID3 (inhibitor of DNA binding 3)
- TSEN2 (tRNA splicing endonuclease subunit 2)
- E2F2 (E2F transcription factor 2)
- ACSL5 (acyl-CoA synthetase long chain family member 5)
- FEZ1 (fasciculation and elongation protein zeta 1)
- VEGFA (vascular endothelial growth factor A)
- ZDHHC6 (zDHHC palmitoyltransferase 6)
- HES1 (hes family bHLH transcription factor 1)
- POSTN (periostin)
- ASS1 (argininosuccinate synthase 1)
- ADCY2 (adenylate cyclase 2)
- FABP7 (fatty acid binding protein 7)
- MICAL2 (microtubule associated monooxygenase, calponin and LIM domain containing 2)
- RGS1 (regulator of G protein signaling 1)
- PCDH9 (protocadherin 9)
- CSNK1E (casein kinase 1 epsilon)
- VCAN (versican)
- SRPX2 (sushi repeat containing protein X-linked 2)
- SERPINE1 (serpin family E member 1)
- HPGD (15-hydroxyprostaglandin dehydrogenase)
- BASP1 (brain abundant membrane attached signal protein 1)
- DNAJC10 (DnaJ heat shock protein family (Hsp40) member C10)
- MOXD1 (monooxygenase DBH like 1)
- F2R (coagulation factor II thrombin receptor)
- CHPT1 (choline phosphotransferase 1)
- TP53I3 (tumor protein p53 inducible protein 3)
- PDLIM3 (PDZ and LIM domain 3)
- DDIT4 (DNA damage inducible transcript 4)
- RGS2 (regulator of G protein signaling 2)
- CXCL12 (C-X-C motif chemokine ligand 12)
- APOLD1 (apolipoprotein L domain containing 1)
- EGR2 (early growth response 2)
- ODC1 (ornithine decarboxylase 1)
- GSDMB (gasdermin B)
- CDC42BPA (CDC42 binding protein kinase alpha)
- NQO1 (NAD(P)H quinone dehydrogenase 1)
- MAT2A (methionine adenosyltransferase 2A)
- PDXK (pyridoxal kinase)
- TMEM158 (transmembrane protein 158)
- RPL10 (ribosomal protein L10)
